Organism: Homo sapiens
Source: Harmonizome dataset Tahoe Therapeutics Tahoe 100M Perturbation Atlas
Set type: drug perturbation
Association: gene-drug perturbation associations by differential expression of gene following drug perturbation
Measurement: gene expression by RNA-seq

Increased expression (100):
HSP90AA1, AREG, HSP90AB1, NLGN1, PCDH7, DST, BIRC3, HSP90B1, HMGA2, PCBP2, RTN4, FTL, DENND5A, TUBA1B, POTEF, MDM2, MARCHF4, SCD, TMCC1, HSPD1, HSPA8, LUC7L3, BRD2, L3MBTL4, DDR2,
INTS6, RPS12, CCN2, ANKS1B, UAP1, MACF1, ASAP1, GJA1, CELF2, PPP1R9A, PDIA6, USP53, MATR3, HSPA9, YAP1, RPL37A, CPOX, HNRNPA1, ERC1, DPYD, SAMD4A, RPL9, KDM2A, EEF2, TXNRD1,
ATRX, SIPA1L1, CANX, HNRNPA2B1, ZSWIM6, IPO7, EXOC6B, TUBA1A, EEF1A1, CALR, SPATS2, LRBA, CRIM1, DTNA, RCC1, HLA-A, ROCK2, CCSER1, ATP2A2, EDN1, ZNF407, XPOT, TUBB6, CTNNB1, TRIO,
DNAJA1, IMMP2L, MSRB3, LDHB, MAP1LC3B, CDC42BPA, SEMA3C, RPL3, CCT6A, UBE2E1, HIVEP2, AHRR, RLF, EIF5, PICALM, SLC39A11, DENND5B, PLEKHA5, USP47, PRKCE, ARID1B, PHC3, RYK, PITPNC1, RPS2

Decreased expression (100):
LRRTM4, VCL, GAPDH, MYL12B, MMP12, ADGRG6, EGR1, SMURF2, ROBO2, PDE4D, ZNF217, BCHE, ECT2, TMSB10, ITGB1, EDARADD, H1-0, TMEM123, PTMA, MTAP, TNFRSF10B, GARS1, EHBP1, SLC7A11, CXADR,
HDLBP, DHX36, PTGES3, ERRFI1, SLC38A2, CDK17, SYT1, JMJD1C, AP3S1, ATG12, FBXO11, ARL5B, MGAT4C, PCNX4, MTHFD2, LARP1, NFE2L2, CEP95, CLTC, OXR1, NCEH1, ELP4, TSC22D2, CSE1L, NARS1,
ARL6IP1, NR4A3, LOC102724023, KIF18A, DLC1, RBL1, PREPL, SEC31A, MAPK8, NAP1L1, KIAA1328, VMP1, PDE4B, PTMS, KLF6, RNF128, POU2F1, NR5A2, SNCA, RRM2, SMYD3, TBC1D32, DIAPH3, TMEM41B, ERO1A,
ANKUB1, NCAPD2, KDM3A, NIBAN1, MYL12A, EPHA5, BRCA1, HSPB1, RAD21, NFAT5, PRKDC, STIL, IFIH1, RAD51B, MARCHF6, ZBTB20, GASK1B, RPL26, PCNP, ATF6, RPL6, RPL23, LOC112694756, WASF2, ITGBL1

Gene list: Paclitaxel_A-427
Paclitaxel perturbation in A-427 cell line (Tahoe Therapeutics)
